Gene list: CPC009 HCC515 6H-BRD-K36354764-10.0
Species: Homo sapiens
Database: Enrichr library LINCS L1000 Chem Pert
Set type: genes differentially expressed after treatment with a drug or compound
Resource: https://clue.io/

Up-regulated or higher (66):
CHAF1B AKAP9 AKAP13 ARHGAP12 AASS IGHM CENPN CLDN7 CYLD COPZ2 ATXN7L1 KLHL21 COL11A2 ZNF586 IFNA2 ALDOB LYRM1 DLK2 CLN3 AMZ2 DICER1 EPS8 MELK NREP REX1BD
CCL25 RAB11FIP2 APOE CNGB3 KHDRBS3 CDHR1 BNC2 HSPH1 CEP97 IL13RA1 HSP90B1 EP300 DVL1 TMEM258 KAT7 PHGDH UTP14A KRT12 ERLIN1 HEMK1 APBB2 PMP22 C2 CRB1 BCLAF1
CASKIN2 AMT RITA1 SH3BP5 DPF2 PTK2B BSPRY HOMER2 FAM149B1 EML3 AKAP8L NPC1 LOXL1 TEAD4 SYNGR3 CENPC

Down-regulated or lower (46):
- ABCD3 (ATP binding cassette subfamily D member 3)
- ABR (ABR activator of RhoGEF and GTPase)
- ADAP1 (ArfGAP with dual PH domains 1)
- ALCAM (activated leukocyte cell adhesion molecule)
- ALPL (alkaline phosphatase, biomineralization associated)
- ANKRD26 (ankyrin repeat domain 26)
- ATP2B3 (ATPase plasma membrane Ca2+ transporting 3)
- ATP6V0A1 (ATPase H+ transporting V0 subunit a1)
- ATP6V1F (ATPase H+ transporting V1 subunit F)
- ATXN2L (ataxin 2 like)
- BHMT2 (betaine--homocysteine S-methyltransferase 2)
- BMAL1 (basic helix-loop-helix ARNT like 1)
- BTF3P11 (basic transcription factor 3 pseudogene 11)
- CAPN9 (calpain 9)
- CDC42BPA (CDC42 binding protein kinase alpha)
- COPS7B (COP9 signalosome subunit 7B)
- COPS8 (COP9 signalosome subunit 8)
- COPZ1 (coat protein complex I subunit zeta 1)
- CUL5 (cullin 5)
- CXCR5 (C-X-C motif chemokine receptor 5)
- DCAF11 (DDB1 and CUL4 associated factor 11)
- DDX27 (DEAD-box helicase 27)
- EYA2 (EYA transcriptional coactivator and phosphatase 2)
- FOXM1 (forkhead box M1)
- FRZB (frizzled related protein)
- HSPG2 (heparan sulfate proteoglycan 2)
- ID4 (inhibitor of DNA binding 4)
- ITFG1 (integrin alpha FG-GAP repeat containing 1)
- ITIH4 (inter-alpha-trypsin inhibitor heavy chain 4)
- KIAA0319L (KIAA0319 like)
- KLHL26 (kelch like family member 26)
- KRT5 (keratin 5)
- NRSN2 (neurensin 2)
- OR10J1 (olfactory receptor family 10 subfamily J member 1)
- PRR14 (proline rich 14)
- RETSAT (retinol saturase)
- RPAIN (RPA interacting protein)
- SMYD3 (SET and MYND domain containing 3)
- SULT1E1 (sulfotransferase family 1E member 1)
- ZNF783 (zinc finger protein 783)
- ZNF79 (zinc finger protein 79)
- ZNF821 (zinc finger protein 821)
- ZNF83 (zinc finger protein 83)
- ZNF862 (zinc finger protein 862)
- ZNHIT2 (zinc finger HIT-type containing 2)
- ZNHIT6 (zinc finger HIT-type containing 6)
